GSE217115 2 V 4 ALECTINIB MOUSE
Mus musculus, Enrichr library RummaGEO DrugPerturbations 2025

Study: GSE217115
Set type: genes differentially expressed after treatment with a drug or compound
Resource: https://rummageo.com/

Up-regulated or higher (831):
6430548M08Rik, Abca5, Abca7, Abcc5, Abcd3, Abcg2, Ablim1, Acaa1a, Acad11, Acads, Accs, Ace2, Acox1, Acox3, Acp2, Actr3b, Adamts16, Adamts1, Adamts5, Adamts6, Adamtsl4, Adck1, Adcy9, Adgrg2, Adgrg6, Adtrp,
Aff1, Aff3, Aga, Agl, Ago4, Agpat2, Agrn, Ahnak2, Ajuba, Akap12, Akap13, Als2cl, Ammecr1l, Amotl2, Ampd3, Anapc2, Angel1, Ankrd13a, Ankrd40, Ano6, Aopep, Ap4e1, Ap5z1, Apbb1, Apob,
App, Arfgef2, Por, Arhgap23, Arhgap42, Arhgap5, Arhgef10, Arhgef18, Arl8b, Arvcf, Asb1, Asb15, Asb2, Atg14, Atg9a, Atl1, Atoh8, Atp10b, Atp13a3, Atp6v0a1, Atp6v0d1, Atp6v0e, Atp6v1e1, Atrn, Atrnl1,
Atxn7l3b, Avpi1, Basp1, Baz2b, Bcl2l13, Bcl9l, Bcor, Bdh2, Bdnf, Becn1, Birc2, Bmp1, Bmpr2, Borcs5, Brap, Brpf3, Brwd3, Cables1, Cacnb3, Cacul1, Calcoco2, Cald1, Calm2, Camk1d, Casz1,
Ccdc102a, Ccdc126, Ccdc39, Ccdc80, Ccl20, Ccn1, Ccn2, Ccn4, Ccndbp1, Ccpg1, Cd151, Cd2ap, Cd81, Cdc37l1, Cdc42ep1, Cdc42ep2, Cdc42ep3, Cdh24, Cdh3, Cdkl1, Cdkl5, Cdkn1b, Cdsn, Cebpzos, Celf2,
Cep295nl, Cep350, Cfap99, Cftr, Ch25h, Chfr, Chmp3, Chmp4c, Chp1, Chst12, Chuk, Ciao3, Cirsr, Clcn4, Clcn7, Clip2, Cln5, Clock, Cnbd2, Cnot12, Cog6, Col12a1, Col1a1, Col5a1, Col5a2,
Col8a2, Commd8, Commd9, Coro2b, Coro6, Cpa4, Cpeb3, Cpeb4, Cplx2, Cpne2, Cpt1a, Cpxm2, Cracr2b, Crbn, Creb3, Crebl2, Crim1, Crip2, Crk, Crlf1, Crlf2, Crocc2, Cryab, Csf1, Csrp1,
Cstf2t, Ctif, Cyb561d1, Cyb5a, Cyb5d1, Cyb5r3, Cybc1, Cyth1, D5Ertd579e, Daam1, Dapp1, Dbn1, Dchs2, Dctn1, Ddah1, Decr2, Depdc7, Dffa, Dhrs11, Diablo, Dlc1, Dmd, Dnajb13, Dnajb14, Dnajb2,
Dnajb6, Dnmt3a, Dnpep, Dolk, Dpp4, Dpp7, Dtx3l, Duoxa1, Dusp13a, Dusp3, Dync1i2, Dyrk2, Ebf4, Edem3, Edn1, Efcab8, Efemp1, Egln2, Eif2ak3, Eif5a2, Elf1, Elmo1, Emc3, Enho, Hlf,
Epha7, Ephb3, Ephb6, Ephx2, Epn3, Eps8l2, Erbb2, Erc1, Ercc5, Esrp2, Etfb, Etfdh, Evi5l, Exoc4, Exoc8, Eya4, F11r, Fabp7, Fads3, Fam107b, Fam110b, Fam114a1, Fam120b, Fam13b, Fam167a,
Fam168a, Fam234a, Fam237b, Fam98a, Fas, Fbln2, Fbxo3, Fcmr, Ferry3, Fgd3, Fgfr2, Fhl1, Filip1l, Flnc, Flrt2, Fmn1, Fndc3b, Fuca2, Fyco1, Fzd2, Gab1, Gadd45b, Galnt11, Galnt18, Gbf1,
Gcm2, Ghdc, Gin1, Gk5, Glipr1, Glra3, Glul, Gm2a, Gmfg, Gnai1, Gnaq, Gngt2, Gnpda2, Gnptg, Golga1, Golga2, Gpatch11, Gpr39, Gpx3, Gramd1c, Grk5, Gse1, Gsn, Gulp1, Gyg1,
H1f2, H2ac25, H6pd, Hacd4, Hadha, Hadhb, Hcfc1r1, Hectd4, Hecw1, Heg1, Helz, Helz2, Herc1, Hfe, Hint2, Hip1, Hip1r, Hipk3, Hivep3, Hmg20b, Hpgd, Hpgds, Hrct1, Hsdl2, Hsf2bp,
Hspa1a, Hspb2, Hspb6, Hspg2, Htr1d, Idua, Ift70b, Igf1, Igfbp7, Ikzf2, Il10rb, Il17rc, Il6st, Impact, Impg2, Inhbb, Inpp5j, Inpp5k, Iqsec1, Irak2, Irak3, Irgq, Itgb5, Jak1, Jph1,
Kansl1l, Kat2b, Kbtbd7, Kcne2, Kcnh7, Kctd10, Kctd20, Kctd7, Kdm5a, KIAA1958, Kidins220, Kif13b, Kif1b, Kif1c, Kif5b, Kif9, Klc1, Klc4, Klhdc8a, Klhl18, Klhl24, Kmt2c, Kmt2e, Krit1, Lamb3,
Lamc1, Lancl3, Laptm4a, Lats2, Lax1, Lcmt2, Ldlrad4, Lfng, Lgals9, Lgalsl, Lgr4, Lhx9, Lipa, Lmcd1, Lox, Lpin3, Lpp, Lrguk, Lrrc32, Lrrc75b, Lrrc8d, Lrsam1, Ltbp1, Ltc4s, Lurap1l,
Luzp1, Lzts2, Maco1, Magi3, Malrd1, Man1b1, Man2b2, Map2, Mapk4, Marchf2, Marchf3, Marchf5, Marchf7, Marcks, Mcam, Mcf2l, Mcl1, Mea1, Mecom, Meis1, Mfsd1, Mfsd11, Mgst1, Mief2, Mif4gd,
Mip, Mknk2, Mkrn1, Mlycd, Mmp11, Mme, Mmp14, Mmp2, Mmp24, Mmp28, Mocs3, Mon1a, Mospd1, Mpg, Mrgpre, Mrps33, Mrtfb, Msrb1, Mtcl2, Mtus1, Mxd4, Myh9, Myl9, Myo10, Myo15a,
Myo1c, Nmi, Myo7a, Myorg, Nacad, Nacc2, Nagk, Nap1l3, Narf, Nbeal1, Ncam1, Ncf2, Ndnf, Ndrg4, Ndst1, Ndufa9, Ndufaf7, Ndufs5, Negr1, Nfkb1, Nfkbia, Nfkbiz, Nid1, Nipa1, Nipsnap2, Nlrx1,
Nog, Nol3, Notch2, Npepps, Cnp, Npr2, Npr3, Nr2f2, Tec, Nrep, Nrk, Ntn1, Ntn4, Nub1, Nudt12, Nudt17, Nudt18, Numbl, Obsl1, Ociad1, Ogfr, Optc, Or10c1, Osbp, Osbpl11,
P4ha3, Pafah2, Pals1, Papolb, Pappa, Papss2, Parm1, Parp12, Parp14, Parp3, Parp9, Pbxip1, Pcdh9, Pcdhb14, Pcdhb15, Pcsk7, Pcyt1a, Pde4d, Pdk2, Pdlim5, Pdzd4, Pef1, Peli1, Perp, Pex11g,
Pfkfb2, Pgap3, Pglyrp2, Phc3, Pheta2, Phf20, Phf20l1, Phlda3, Phldb2, Phyh, Pi4ka, Pik3c2a, Pik3r6, Pkp2, Pla1a, Plcd1, Pld2, Plekhg2, Plekhg4, Plgrkt, Plin3, Plin4, Plxna1, Pmepa1, Pnp,
Pnpla7, Pon2, Pon3, Pparg, Ppp1r12b, Ppp1r37, Ppp2r2b, Prcp, Prkab2, Prkag2, Prkce, Prkci, Pkd1, Prr13, Prrg2, Prss50, Ptar1, Ptchd4, Ptger4, Ptms, Ptpn11, Ptpn14, Ptprd, Ptprk, Pmp22,
Pyroxd1, Pyurf, Rab11fip2, Rab29, Rab30, Rab32, Rab38, Rab7, Rabgef1, Rac3, Radil, Ramp2, Rapsn, Rassf2, Rb1cc1, Rflnb, Rhag, Rhob, Rhobtb1, Rhof, Rhoq, Rhou, Ric1, Rigi, Ring1,
Ripor2, Ripply3, Rmdn2, Rnd3, Rnf103, Rnf122, Rnf185, Rnf19a, Rps6kb2, Rtf2, Rusc1, S100a16, Sack1b, Sack1h, Samd14, Satb1, Scand1, Scn3a, Scx, Sel1l, Sema3a, Sema3d, Sema3f, Sema4f, Sepsecs,
Serf2, Serpine1, Serpinh1, Serpini1, Sertad4, Setbp1, Sgk3, Sh3bp4, Sh3gl1, Sh3tc2, Sh3yl1, Shisa4, Shroom1, Sidt2, Ski, Skil, Slamf9, Slc12a7, Slc13a2, Slc15a4, Slc16a9, Slc22a14, Slc24a3, Slc27a4, Slc31a2,
Slc35a5, Slc35f5, Slc38a12, Slc38a4, Slc38a9, Slc39a13, Slc49a4, Slc4a2, Slc4a3, Slc6a4, Slc6a6, Slc9a7, Slc9d1, Sltm, Smad6, Smarcd3, Smpd1, Smpd3, Snap23, Snap47, Sned1, Snrk, Snx10, Snx15, Snx18,
Sorcs2, Sp3, Spaca7, Spag9, Spart, Spata20, Sptan1, Sptbn1, Add1, Srgap1, Sri, Srrm2, Ssbp2, Ssh1, Ssu2, Stambp, Stat5a, Stat5b, Stk11ip, Stk36, Stmp1, Ston1, Strn, Stx5a, Stxbp6,
Suco, Sumf1, Sun2, Synj1, Synpo, Synrg, Taok1, Tapbp, Tapbpl, Tax1bp3, Tbc1d19, Tbc1d24, Tbc1d9b, Tbcc, Tbx3, Me1, Tcf7l1, Tcp11l1, Tdrp, Tent5a, Tg, Tgfb2, Thbs1, Thsd7a, Ticam1,
Timp2, Timp3, Tlcd1, Tlr1, Tlr2, Tlr3, Tmc6, Tmem106b, Tmem127, Tmem130, Tmem140, Tmem14a, Tmem150a, Tmem167b, Tmem254, Tmem38a, Tmem44, Tmem59, Tmem59l, Tmem62, Tmem8b, Tmod3, Tmsb4x, Tmub1, Tmub2,
Tnfaip3, Tnfrsf1b, Tnfrsf8, Tnrc18, Tns3, Tor1aip2, Tram2, Trim16, Trim21, Trim40, Trim44, Trp53inp1, Trp53inp2, Trpm4, Trpm5, Ttc28, Ttc33, Ttll6, Ttyh2, Tuft1, Tulp4, Uba2, Uba7, Ubr3, Uchl1,
Ugp2, Ulk2, Usp25, Usp32, Usp49, Utrn, Uts2b, Vamp5, Vamp8, Vash1, Vipas39, Vnn1, Vps13c, Vps18, Vps25, Vps28, Vps33a, Vps37c, Vps4b, Vps52, Vps53, Vps9d1, Vsig10, Vsig10l, Wdfy1,
Wdfy3, Wdr7, Wdr81, Wls, Wnt11, Wnt9a, Wsb2, Ydjc, Yipf4, Yme1l1, Zbtb47, Zc2hc1a, Zc3h12a, Zfhx4, Zfp318, Zfp36l1, Zfp512b, Zfp518a, Zfp579, Zfp637, Zfp821, Zfp827, Zfyve1, Zhx1, Zhx2,
Zhx3, Zkscan5, ZNF791, Znfx1

Down-regulated or lower (1125):
4933427D14Rik, Aaas, Aadat, Aarsd1, Abi2, Abitram, Abtb3, Acan, Ackr3, Acmsd, Acp1, Acsbg1, Acsl4, Acsl6, Actl7b, Adamts14, Adamts4, Adarb2, Adat2, Adgra2, Ado, Adpgk, Adra1d, Adss2, Afap1l1,
Afg3l2, Agfg2, Agk, Agpat5, Agr2, Ahcy, Ak2, Ak5, Akap7, Alad, Alcam, Aldh2, Aldoa, Alg13, Alg3, Alg8, Alk, Allc, Ampd2, Amph, Angptl2, Ank, Ank1, Ank3, Ankle1,
Ankrd28, Ankrd66, Anln, Ano8, Anp32b, Anp32e, Antxr2, Anxa9, Apbb1ip, Apln, APOBEC3H, Arap3, Areg, Arhgap19, Arhgap6, Arhgef3, Arhgef7, Arl15, Arl4a, Armc3, Arnt2, Arpc1b, Arrdc3, Dok1, Asap2,
Asb11, Asf1b, Aspa, Atad2, Atf7ip2, Atp10a, Atp23, Atpaf2, Aunip, Aurkb, Avil, AW554918, Azin1, B3galnt2, B4galnt4, B4galt6, B4galt7, Bacc1, Bag4, Bard1, Bbs12, Bcat1, Bcl6b, Bclaf3, Bend6,
Bfsp1, Bin1, Blmh, Bmal2, Bmp2, Bora, Bpifb4, Brca1, Brca2, Brip1, Btbd17, Btbd19, Bub1, Bub1b, Bud13, Bzw2, C1qbp, C1ql1, C1ql2, C1ql3, C2cd5, Cables2, Cacna1i, Cacnb2, Cacng8,
Cadps, Camk2d, Camk2n2, Card6, Carnmt1, Casp3, Cbfb, Cblb, Cbln1, Ccdc14, Ccdc163, Ccdc178, Ccdc85b, Ccdc85c, Ccnd1, Ccno, Ccny, Ccr1, Ccr7, Ccsap, Cct2, Cd200, Cd300lb, Cd44, Cd53,
Cda, Cdc20b, Cdc25b, Cdc25c, Cdc40, Cdc45, Cdc7, Cdca2, Cdca5, Cdk1, Cdk20, Cdk2ap2, Cdkn2b, Cdkn2d, Cdt1, Celf4, Cemip, Cenpa, Cenpc1, Cenpe, Cenph, Cenpi, Cenpm, Cenpn, Cenpu,
Cenpv, Cenpw, Cep152, Cep192, Cep295, Cep55, Cep72, Cfap298, Cfap45, Cfap54, Cfap57, Cfap92, Cflar, Cgas, Chaf1b, Chlsn, Chst1, Chst2, Chtf18, Ckap2, Cks1b, Clcc1, Cldn18, Cldn6, Clec4d,
Clip4, Clns1a, Clpb, Cmss1, Cmtm6, Cnih1, Cnksr2, Cntrob, Col6a5, Cops3, Coq2, Cort, Cpne9, Cpsf3, Cpsf4, Crabp1, Cracdl, Cradd, Crocc, Cry1, Cryba4, Csgalnact1, Csnk1g2, Csnk2a2, Cstf2,
Ctc1, Cth, Ctnnal1, Ctsl, Cxcr3, Cxxc5, Cyrib, Cyth3, Cyth4, D630045J12Rik, Dagla, Daglb, Dars2, Dcaf15, Dcps, Dctd, Ddx10, Ddx11, Ddx19b, Ddx41, Def6, DEFB130B, Dek, Dexi, Dglucy,
Dhdh, Dhfr, Dhodh, Dhrs7c, Dhx30, Dhx34, Disp3, Dkk2, Dlg5, Dlgap1, Dlgap5, Dll4, Dlx4, Dmpk, Dmwd, Dnaaf2, Dnah14, Dnaja3, Dnajc15, Dner, Dnmt1, Dnph1, Dph6, Dpy19l1, Dpys,
Drp2, Drc12, Dtd2, Dtl, Dtnb, Dus2, Dus4l, Dusp6, Dut, DYNLT2, Dzip3, E2f1, E2f2, E2f4, E2f5, E2f8, Eaf1, Ecel1, Echs1, Edc3, Edil3, Eef2kmt, Eefsec, Efcc1, Efhd2,
Egflam, Egr3, Eid2, Eif3d, Elavl1, Elfn2, Eml1, Emp1, Enc1, Enkd1, Enox1, Enpp2, Enthd1, Entrep2, Epha5, Ephx4, Eps8, Epsti1, Ercc6l, Eri1, Eri2, Ern1, Erp27, Errfi1, Esm1,
Espl1, Etaa1, Etv1, Etv4, Etv5, Evi2a, Evi2b, Ewsr1, Exo1, Exosc3, Exosc5, Exosc7, Exosc8, Fah, Fam110c, Fam111a, Fam117a, Fam131b, Fam169a, Fam185a, Fam78b, Fancd2, Fanci, Fat3, Fbln1,
Fbxo16, Fbxo48, Fbxo5, Fchsd2, Fgd1, Fgf15, Fgfr1, Fgl2, Fhip1b, Fhl3, Fignl1, Flt1, Flt3, Fmnl3, Fosb, Fosl1, Foxr2, Foxred1, Frat2, Frmd4a, Fsbp, Fubp1, Fut4, Fut8, Fxyd5,
Fzr1, G0s2, G2e3, Gad2, Galk1, Galk2, Galnt1, Galnt12, Gap43, Gar1, Garin1a, Gas2l1, Gas2l3, Gata2, Gatm, Gcat, Gcg, Gchfr, Gcnt2, Gcnt4, Rgs16, Gdpd3, Gemin2, Gemin8, Gfod1,
Gfra4, Ggta1, Gid4, Gli1, Glod5, Gmpr, Got2, Gphn, Gpr142, Gpr149, Gpr158, Gpsm2, Gpsm3, Grem1, Gria1, Grk2, Grk6, Grpr, Gsdme, Gsg1, Gstcd, Gtf3a, Gtpbp1, Gtpbp3, H1f10,
H2ax, H3c1, Hao1, Has3, Haspin, Hat1, Haus1, Haus6, Haus7, Havcr2, Hbegf, Hdac6, Hdac9, Hells, Hgh1, Hhat, Hhip, Hirip3, Hmces, Hmga2, Hmgb2, Hnrnpa0, Hnrnpa3, Hnrnph3, Homer1,
Hpf1, Hrob, Hsd17b10, Hsd17b3, Hspa12b, Hspa14, Hspd1, Htra2, Hus1, Hyou1, Ica1, Icam2, Ido1, Ido2, Igf2bp2, Imp3, Igfbp3, Igfbp5, Iho1, Il10, Il12rb1, Il2rb, Il34, Il4ra, Ilf3,
Imp4, Ing1, Ing2, Ing5, Inip, Ino80c, Inpp4b, Ints10, Ints11, Ipo7, Irs1, Ism1, Itga1, Itga4, Itga8, Itgax, Itgb7, Itln1, Itprid1, Ivns1abp, Josd1, Katnb1, Kcnab1, Kcnb2, Kcnc2,
Kcnf1, Kcng3, Kcnh1, Kcnk2, Kcnn4, Kcnq5, Kctd13, Kdelr2, Rbp2, Khdrbs2, Khdrbs3, Kif14, Kif15, Kif22, Kif23, Kif24, Kif2a, Kif2c, Klf12, Klhdc1, Klhdc2, Klhl1, Klhl34, Kntc1, Kprp,
Kri1, Krt23, Krt27, Krt39, Krt6a, Krtcap2, Lbr, Lca5, Ldlrap1, Lect2, Lepr, Lig1, Lin9, Lingo2, Lingo3, Lipt2, Lmnb2, Lonrf3, Loxl3, Lratd1, Lrig3, Lrrc10b, Lrrc2, Lsm11, Lvrn,
Lyar, Lysmd2, M1ap, Macroh2a1, Map3k13, Map3k6, Gck, Mapk10, Mapk9, Mast3, Mast4, Mblac2, Mbtps2, Mcm10, Mcm3, Mcm4, Mcm5, Mcm7, Mcm8, Mcmbp, Mcph1, Mcrip2, Mctp1, Mdga1, Med18,
Med4, Metrn, Mettl14, Mgat5, Mif, Miip, Milr1, Mims1, Mis18a, Mis18bp1, Mmp10, Mmp13, Mms22l, Mnd1, Morc4, Morn4, Mpzl1, Mrc1, Mre11a, Mri1, Mrm3, Mrpl52, Mrps27, Mrps9, Msantd3,
Msh3, Mss51, Msx1, Mtbp, Mtcl1, Mtdh, Mthfd1l, Mthfd2, Mthfs, Mtln, Mtrex, Mtx3, Muc5ac, Mybl2, Myef2, Myg1, Mzb1, Mzt1, N4bp1, N4bp3, Naa11, Naa16, Naaladl1, Nacc1, Nadk2,
Nadsyn1, Naf1, Nap1l1, Nasp, Nav3, Ncapd3, Ncapg, Ncapg2, Ncaph, Ncaph2, Ndc1, Ndc80, Ndufab1, Ndufaf6, Nefl, Neil3, Nelfe, Nemp1, Nfyb, Ngef, Nkap, Nkx6-3, Nlrp3, Nmnat2, Nmt2,
Nol4, Nop16, Nphp4, Npl, Npm1, Nptx1, Nptxr, Nr2c2ap, Nr2f1, Nrcam, Nrg2, Nrn1, Nrxn3, Nsl1, Nsmce1, Nsun2, Nt5dc3, Ntm, Nudc, Nudt6, Nup107, Nup160, Nup37, Nup43, Nup88,
Nup93, Obi1, Odf1, Olfm1, Oma1, Orc5, Osbpl10, Otop1, Otud4, Oxa1l, Oxnad1, Oxsr1, Pabir2, Pabpc1, Pacrg, Palb2, Pald1, Pals2, Papss1, Parp1, Parp16, Parp2, Parpbp, Parvb, Pask,
Pbk, Pcbp2, Pcbp3, Pcdhgc3, Pcgf6, Pcid2, Pcnx4, Pdcd7, Pdia6, Pdik1l, Pdk3, Pdp1, Pdxdc1, Pdxp, Peak1, Pecam1, Pelp1, Penk, Pfas, Pfdn1, Pfdn2, Pgap4, Pgls, Phc2, Phex,
Phf13, Phf19, Phgdh, Phlda2, Phlpp1, Pidd1, Piga, Pik3ca, Pik3r2, Pim3, Pimreg, Pitx1, Piwil4, Pkm, Pla2g7, Plac1, Plekha3, Plk3, Plk4, Pls3, Plvap, Plxna4, Pnpt1, Poc1b, Pogk,
Poglut2, Pola1, Pola2, Pold1, Pold2, Pold3, Pole2, Polr3h, Ppa2, Ppargc1b, Ppcdc, Ppid, Ppif, Ppp1r14c, Ppp1r18, Ppp3cb, Ppp3cc, Prdm6, Prim2, Prkar2b, Prkcb, Prkg2, Prmt5, Prob1, Pros1,
Prpf4, Prps1, Prr11, Prrx2, Prss56, Psat1, Psip1, Pstpip1, Ptcd2, Pter, Ptgr3, Pthlh, Ptpn2, Ptpn5, Pus7, Pwwp3a, Pycr2, Qdpr, Qrfp, Qtrt2, R3hdm1, Rab31, Rab3b, Rabggtb, Rack1,
Rad18, Rad21, Rad50, Rad51b, Rai14, Ralgps2, Ramp3, Rap1gap, Rap2a, Rapgef3, Rasa1, Rasgrp4, Rassf3, Rbbp7, Rbl1, Rbm10, Rbm8a, Rbmx2, Rbp1, Rbpj, Rbpms2, Rcc1, Rcc2, Rccd1, Recql4,
Reep4, Reps1, Rfx8, Rgl1, Rgmb, Rgs14, Rgs17, Rgs20, Rhebl1, Ribc1, Rilpl2, Cck, Ripply1, Rita1, Rmi1, Rmi2, Rnaseh1, RNF113A, Rnf126, Rnf141, Rnf144b, Rnf182, Rnf183, Rnf217, Rnf220,
Rnmt, Ror2, Rp9, Rpap3, Rpf2, Rpl13, Rpl14, Rpl18, Rpl21, Rpl3, Rpl30, Rpl31, Rpl36, Rpl36a, Rpl37a, Rpl8, Rplp2, Rpp40, Rprd1a, Rps15, Rps29, Rps4x, Rps6ka3, Rps8, Rragb,
Rrp1, Rrp9, Rtkn2, Rttn, Runx1, Ruvbl2, Rwdd4a, Saal1, Sacs, Sapcd2, Saxo6, Sccpdh, Scg2, Sclt1, Scn8a, Sele, Sell, Sema6b, Sema7a, Septin9, Serpinb2, Serpinc1, Serpind1, Aig1, Sf3b3,
Sfxn5, Sgms2, SGO2, Sgsm3, Sh2d5, Sh3bp1, Sh3kbp1, Sh3pxd2b, Shc4, Shisal1, Shld2, Shmt1, Shmt2, Sigirr, Siglec15, Sik3, Simc1, Six1, Six4, Ska1, Ska3, Slc12a1, Slc14a1, Slc16a11, Slc16a13,
Slc17a6, Slc17a8, Slc19a2, Slc1a5, Slc1a7, Slc25a28, Slc25a33, Slc25a37, Slc29a1, Slc29a2, Slc30a4, Slc35d1, Slc39a14, Slc4a8, Slc6a17, Lat2, Slc9a2, Slit2, Smad5, Smc1a, Smc3, Smc4, Smchd1, Smim13, Smim36,
Sms, Snap25, Snrpa1, Snrpf, Snx2, Snx25, Socs1, Socs2, Socs3, Socs5, Socs6, Sox12, Sox13, Sox2, Sox7, Spaca9, Spata24, Spef1, Spink2, Spire2, Spmip3, Spout1, Sppl2b, Spred1, Spred3,
Spry2, Spry4, Spsb4, Sptbn4, Srsf4, Ss18, Ssbp4, St6galnac4, Stac2, Stambpl1, Stc1, Steap3, Sting1, Stk33, Stn1, Stom, Stoml2, Supt16, Suv39h1, Suv39h2, Swap70, Syne3, Synj2, Syt7, Tada1,
Tafa2, Tafa5, Tbc1d31, Tcf7, Tcf7l2, Tcof1, Tdp1, Tdrd9, Tex10, Tex11, Tfam, Tfap4, Tgfbi, Tgfbr3, Tgfbrap1, Tgif1, Thap11, Thop1, Tiam1, Ticrr, Tigit, Timeless, Tiparp, Tk1, Tmem107,
Tmem158, Tmem163, Tmem171, Tmem18, Tmem200a, Tmem201, Tmem237, Tmem271rt, Tmem39a, Tmem74, Tmem95, Tomm70a, Top2a, Topbp1, Tpgs2, Tprg1, Trak1, Trib1, Trib2, Trim27, Trim66, Trip13, Trmt112, Trmt13, Troap,
Trp53, Trpc7, Tsfm, Tshz1, Tslp, Tspan11, Tsr2, Ttk, Ttc13, Ttc7b, Ttf2, Tuba1c, Tubb6, Txnrd1, Ube2q2, Ube2t, Ubiad1, Ubqln2, Uhrf1, Unc13c, Ung, Upf3b, Upp1, Usp21, Usp28,
Usp37, Usp44, Usp48, Usp7, Utp14a, Utp15, Utp25, Uxs1, Vcpkmt, Vdac1, Vgf, Vgll2, Blm, Wars2, Wasf1, Wdfy2, Wdhd1, Wdr36, Wdr43, Wdr89, Whrn, Wipf1, Wnt5a, Wrap53, Wwp1,
Xkr5, Xpot, Xrcc1, Rad51, Xrcc6, Xtbd1, Xxylt1, YAE1, Zbed3, Zcchc2, Zdhhc21, Zfand4, Zfp280c, Zfp365, Zfp503, Zfp593, Zfp69, Zmynd19, ZNF280B, Znhit6, Znrf3, Zpr1, Zscan22, Zwilch, Zzz3
